# CPC018 MCF7 6H-pit-10.0

Organism: Homo sapiens
Source: Enrichr library LINCS L1000 Chem Pert
Set type: genes differentially expressed after treatment with a drug or compound
Resource: https://clue.io/

Up-regulated or higher (54):
IFNA2 FAM234B INHBA CD44 AURKA SLC27A3 DNTTIP2 ADRA1A MIS18A MACF1 SSBP2 KHDRBS3 MAP3K12 TNPO2 CPSF7 IL16 DLEC1 AIMP2 KLC2 VPS26C ZKSCAN5 MAP3K3 HTR5A AAK1 KCNMA1
ERLIN1 FN1 ARTN LOX CPNE6 BCL10 C6orf62 KAT7 TSPAN3 DRD1 HYOU1 ITGA1 DTL ABCA5 OR7C1 ITGA10 ESR1 BAHCC1 CACYBP BAZ2A SPDL1 ALDOAP2 PRY ATP2B2 AKR7A3
DENR CDC6 EIF4B ZNF329

Down-regulated or lower (48):
- ABLIM1 (actin binding LIM protein 1)
- ACTL7A (actin like 7A)
- ALDH1A3 (aldehyde dehydrogenase 1 family member A3)
- AMN (amnion associated transmembrane protein)
- AP3S2 (adaptor related protein complex 3 subunit sigma 2)
- APOOL (apolipoprotein O like)
- ARHGAP19 (Rho GTPase activating protein 19)
- ATP2B3 (ATPase plasma membrane Ca2+ transporting 3)
- ATP6V0A1 (ATPase H+ transporting V0 subunit a1)
- BAG4 (BAG cochaperone 4)
- BDH2 (3-hydroxybutyrate dehydrogenase 2)
- BTF3P11 (basic transcription factor 3 pseudogene 11)
- C1orf54 (chromosome 1 open reading frame 54)
- C1QL1 (complement C1q like 1)
- CALU (calumenin)
- CD55 (CD55 molecule (Cromer blood group))
- CD84 (CD84 molecule)
- CPLX2 (complexin 2)
- CSNK1A1 (casein kinase 1 alpha 1)
- DHRS7 (dehydrogenase/reductase 7)
- DPYSL3 (dihydropyrimidinase like 3)
- EIF1B (eukaryotic translation initiation factor 1B)
- FASTKD5 (FASTK mitochondrial RNA regulator 5)
- GABRR2 (gamma-aminobutyric acid type A receptor subunit rho2)
- HAUS5 (HAUS augmin like complex subunit 5)
- HDGFL3 (HDGF like 3)
- HIRA (histone cell cycle regulator)
- HNF4A (hepatocyte nuclear factor 4 alpha)
- HNRNPH2 (heterogeneous nuclear ribonucleoprotein H2)
- IKBKE (inhibitor of nuclear factor kappa B kinase subunit epsilon)
- IL12A (interleukin 12A)
- INHBE (inhibin subunit beta E)
- IPPK (inositol-pentakisphosphate 2-kinase)
- ITPKA (inositol-trisphosphate 3-kinase A)
- KLHL27 (kelch like family member 27)
- KRT5 (keratin 5)
- LINC00588 (long independently transcribed non-coding RNA 588)
- LIPA (lipase A, lysosomal acid type)
- NPY4R (neuropeptide Y receptor Y4)
- NUDT7 (nudix hydrolase 7)
- OR10J1 (olfactory receptor family 10 subfamily J member 1)
- PHGDH (phosphoglycerate dehydrogenase)
- PLA2G2E (phospholipase A2 group IIE)
- PROM1 (prominin 1)
- SPATA6 (spermatogenesis associated 6)
- TBC1D1 (TBC1 domain family member 1)
- TLR5 (toll like receptor 5)
- UTP25 (UTP25 small subunit processome component)
